Organism: Rattus norvegicus
Source: Enrichr library DrugMatrix
Set type: genes differentially expressed in rat or human cells and tissues after a compound
Resource: https://ntp.niehs.nih.gov/drugmatrix/

Up-regulated or higher (299):
Abcb11, Abhd14b, Abtb1, Acadl, Acadm, Acat1, Acsl1, Acss2, Adh4, Adi1, Adora3, Adra2b, Adtrp, Aif1, Ak2, Akap8l, Amacr, Ang, Aox1, Apoa1, Apoa2, Apoa5, Apoc1, Araf, Arf5,
Arl1, As3mt, Asgr2, Atp5mc1, Atp5mf, Baat, Babam2, Banf1, Bcap31, Bnip3l, Bri3, Btf3, C1qa, C1qb, C1qc, C1s, C2, C3, C4bpb, C5h1orf50, Calm2, Canx, Ccdc126, Ccl6, Ccs,
Cd74, Cdc50a, Cdh17, Cdo1, Cebpa, Cenpi, Cfi, Chpt1, Cib1, Clic2, Clta, Clu, Cnih4, Col18a1, Commd6, Comt, Comtd1, Cops9, Cox14, Cp, Cpt1a, Crot, Cstb, Ctbs, Ctsh,
Cxcl12, Cyb5a, Cyp2a2, Cyp3a18, Cyp3a23-3a1, Cyp51, Cyp7a1, Cyp8b1, Dapk1, Dcxr, Decr1, Degs1, Depp1, Dhrs3, Diaph1, Dnaja2, Dnase1l3, Dpyd, Dusp11, Ebpl, Eef1b2, Eef2, Ehhadh, Ei24, Eif3g,
Eif3h, Eif5, Emc3, Enpp2, Ephx1, Erlin1, Etfb, F5, Faap24, Fabp1, Fabp2, Fabp7, Fads1, Fads2, Fcna, Fetub, Fgb, Fgf9, Fh, Fmo1, Fmo5, Ftcd, Gadd45a, Gadd45gip1, Gcgr,
Gch1, Gclm, Glod5, Glyatl2, Grhpr, Hacl1, Hadh, Hadhb, Hao2, Herpud1, Hexa, Hhex, Hibadh, Higd2a, Hmgb1, Hmgcs1, Hnrnpm, Hp, Hprt1, Hsbp1, Hsd17b2, Hspa8, Ibsp, Icam1, Idi1,
Ifi35, Inpp5d, Irf2bpl, Isca2, Itih4, Kdelr1, Kif2c, Klf9, Pnp, Kmt2b, Lactb2, Lamtor2, Ldhal1, Lgals8, LOC100910973, LOC302085, LOC679725, Lrp1, Lurap1l, Lypla1, Lyz2, Manf, Map2k5, Marchf6, Mbl1,
Mdh2, Mgat3, Mgmt, Micos10, Mrpl15, Mrpl16, Mrpl32, Mrpl53, Mrps14, Msmo1, Msrb1, Mtarc1, Mvd, Mvk, Naxd, Ndufa5, Nit1, Nit2, Nlgn2, Nme1, Nop10, Nop53, Npc2, Npm1, Nsdhl,
Nsmaf, Orm1, Pbld1, Pck1, Pgrmc1, Plac8, Pc, Pon2, Popdc2, Ppp1ca, Ppp4r3a, Prap1, Prdx1, Proc, Prph, Psma5, Psmb10, Psmb3, Psmb4, Psmb9, Psmd3, Psme1, Pts, Puf60, Pxmp2,
Pyroxd2, Rab11a, Rab5if, Rai14, Rbp1, Rcl1, Rdh16, Retsat, RGD1309362, RGD1565157, RGD1565889, Rida, Rnf128, Rnls, Rpl10, Rpl32, Rpl35a, Rps11, Rps17, Rps19, Rps20, Rps3a, Rps7-ps20, Rps8, RT1-Da,
S100a4, S100g, Sars1, Sc5d, Scp2, Sdc2, Sdf2l1, Sdhd, Sec11a, Sec23b, Serpina10, Serpina3m, Sert1, Slc19a2, Slc22a1, Slc22a18, Slc25a20, Slc37a4, Slc46a1, Smad5, Smpdl3a, Stard10, Stbd1, Stmp1, SULT1C1,
Sult1e1, Tarbp2, Tbca, Timm10b, Tmcc2, Tmem14c, Tmem205, Tmem256, Tpt1, Tspan12, Ttn, Txn1, Tyrobp, Ube2b, Ugp2, UGT1A6, Unc5a, Ung, Upb1, Uqcrh, Vps29, Ybx1, Yipf1, Ypel3

Down-regulated or lower (301):
Pdia5, Sptbn1, Pgk1, Apcs, Slc17a5, Bola3, Acsl4, Fasn, Ndufb8, Ndufb7, Rpsa, Serpina3n, Gjd2, Ndufb5, Asic3, Psmd13, Sult2a1, Mif, Fcgrt, Cxxc5, Cd8b, Nrep, Rpl39, Ephx2, Aadat,
Tcp1, Slc8a2, Dnajc3, Ahcy, Dusp3, Ndufv2, Ceacam9, Enpp3, Bmal1, Rnf8, Abcc2, Kctd6, Atp5mc2, Cyp2c22, Smpd1, Psme4, Lsr, Avpr1a, Hnrnpk, Cyp2e1, Acp2, Pmvk, Tmpo, Spp2, Rpl6,
Gamt, Fahd2a, Tmed7, Esd, Fbp1, Alcam, Urod, Tfrc, Cdkn1a, Cyp2c6, CES5, Anapc5, Gk, Cth, Sub1, Serf2, Lage3, Cyp2f4, Gda, Gnmt, Otc, Sult1a1, Gnpnat1, Papss2, Sar1b,
Cpb2, Gck, Srd5a1, Fbxo7, Glul, Kynu, Mrps16, Apoe, Gc, Ppp1r3c, Arhgef19, Abi1, Cox5a, Mocs1, Osbpl9, Psmc2, Notch2, Ltbp4, Echs1, Cyp1a1, Uox, Hnrnpf, Lamp2, Acad8, Hsd3b7,
Prelid1, Trappc6a, Havcr1, Spcs3, Lhpp, Plg, Cd302, Ddc, Serping1, Fah, Pgap6, Rmi1, Mat1a, Prodh2, Clpx, Plpp3, Psmc1, Use1, Wfdc2, Pttg1ip, Slc39a4, Rarres2, Ubl4a, Sccpdh, Hal,
Mpc1, Ca3, Ola1, Hpn, Sephs2, Timm8a1, Inpp5b, Pon1, Ethe1, Rita1, Akap1, Rcbtb2, Clcn1, Txndc12, St3gal6, Kank1, Rdh7, Rin2, Cept1, Tgm2, Znrf1, Prpsap2, Tsku, Plk2, Slpi,
Cisd3, Itih3, Pitpnb, Slc25a25, Acy1, Rps6, Nr1h4, Hsd17b6, Lypla2, Haao, Gpha2, Mrps30, Zfp36l1, Myo9a, Gstt3, Coq9, Acox2, C1qbp, Rbbp7, Reep6, Cmbl, Pah, Atp5f1c, Dgat2, Camk1,
Ttc13, Lgalsl, Hspa5, S100b, Tmem147, G0s2, Fkbp11, Erp29, RGD1561181, Atp5f1a, Akr1d1, Wdr83os, Kcna2, F10, Cdipt, Gclc, Slc6a13, Emc10, Uqcrc2, Nme2, Hmgn1, Ppa1, Klc4, Mal2, Gstm1, Gsta3,
Serp1, Tln2, HSD3B, Pigr, Aspg, Gdi2, Cyp1a2, Mrps7, Cavin3, Gls2, Sod1, Srsf5, Zfp410, Btg2, Prodh1, Phb2, LOC120101643, Napa, Tmem176a, Ces1c, Hebp1, Atp6ap2, Clec4f, Nfe2l2, LOC100125365,
Atp5po, Ugdh, Insyn1, Cela1, Pdia3, Prkag1, Gckr, Serpind1, Serpina3c, Rexo2, Rack1, Cycs, Kat2b, Prlr, Insig2, Nipsnap1, Wbp11, Urah, Selenof, Maob, Pacc1, Tst, Pnrc1, Fahd1, Bkgd,
Mrfap1, Sqor, Shmt2, Itpa, Acaa2, Fth1, Mgst1, Akap4, Hspb3, Tubb4b, Dmgdh, Ndufa3, Nedd8, Adipor2, Tent2, Alad, Ndufaf8, Id2, Abtb2, Bckdhb, Pdlim1, Swi5, Creg1, Uso1, Rab38,
Pgam1, Sdhb, P4hb, Tat, Samm50, Pdia4, G6pc1, Rrp7a, Cyp17a1, Adh1c, Tle5, Cox7b, Ddhd1, Dpys, Akr1a1, Phlda3, Psma4, Ugt2b15, Hspe1, Park7, Mpnd, Rpl12, Ccdc47, Asgr1, Vps51

Set: Sulfisoxazole-250 mg/kg in Corn Oil-Rat-Liver-1d
